Set: SA-1472623
Species: Homo sapiens
Database: Enrichr library LINCS L1000 Chem Pert Consensus Sigs
Set type: genes differentially expressed after treatment with a drug or compound
Resource: https://maayanlab.cloud/sigcom-lincs/#/Download

Up-regulated or higher (246):
ACOX2, CHMP4A, OLFM4, COL14A1, NAP1L3, PDZRN3, GABBR1, HEPH, CPQ, HNMT, LIPG, CAPRIN2, NACC2, ARMCX1, SMCO4, SLC24A3, XPO7, PLEKHA5, KCND3, CCNB1, AQP9, SERPINA3, SPINK1, MMP12, ELF1,
MT1E, FMOD, FIS1, ZCCHC24, HTRA1, TST, ANKRD10, LRRC15, PNMA8A, MAFB, TPM2, F12, CTSK, PLN, VCAN, ABAT, CCL20, CHD7, FEZ1, PLS3, GAS1, RAP2A, CADPS2, LGALS1, GLG1,
ST18, SERPINB9, SMYD3, MYO5C, GALNT12, COX7A1, LAT2, SFRP1, LUM, ISG20, NCF2, FBP1, GPR137B, LCN2, ITGAV, GSPT2, SELENOW, CRISPLD2, SEC61G, IL32, MTMR11, SERPINF1, TLE2, MRPL57, GPX2,
N4BP2L2, COL6A1, HMG20B, NDUFB1, EVI2A, UBA1, ALB, CYBB, CLEC11A, CTSB, CD52, SATB2, COL10A1, FKBP11, SEMA3C, IL1RN, MME, TBC1D4, ASPN, ISG15, ACAA1, PAH, CSGALNACT1, CHN2, MCUB,
FGB, UQCR11, NKX3-1, CES1, DACT1, PCP4, DCN, NID2, SCN3A, COL6A2, KRT14, SLC11A2, C1S, LGMN, RPS27L, FST, RGS10, COX6C, AMBP, CXCL5, CYP1B1, CTNNB1, VPS4B, GOLGA8H, TFF3,
COL6A3, ECM2, GOLM1, PEG3, AKAP11, SMC1A, FGL1, SERINC5, ALG13, WIPF1, NDN, ARHGAP6, POU2AF1, MGAT2, THBS2, ZEB2, EGR3, GREM1, APOH, GPRASP1, BIK, KCNJ16, EGR2, KLK10, MXRA7,
LEFTY1, EIF5A, CDK19, ABCA8, RCBTB2, CCR1, ZBTB18, MXRA5, COMP, CCN1, SPINK2, PDGFRA, S100A12, BCHE, LMOD1, AOX1, MAT1A, LY96, VIM, DCT, C1R, FUCA1, PDGFRL, R3HDM4, SLC26A4,
LMCD1, GLA, TPST2, CDC20, AKAP8, NEK3, SFRP4, ANO1, FOXO1, TCEAL2, BAG2, ZNF24, INHBA, AEBP1, PMP22, FAXDC2, AMIGO2, TM4SF4, SNX1, DEPTOR, CDH3, HSD17B6, PDE4A, POLR1D, MICAL2,
GTPBP8, ESR1, GGA1, TGFB1I1, SERPINA1, COL16A1, IGFBP6, MT1X, DACH1, COL5A2, C5, TLE1, CAPG, PTGIS, CMPK1, GSDME, MICALL1, HEXB, PLOD2, DUOX2, OPHN1, DNM3, CILP, MLPH, SPOCK1,
ECHDC2, COL11A1, PTPRD, SLC25A15, CLPX, ALDH1A1, MAOB, IRS2, PDLIM5, TF, KLHL3, TBX3, SORD, ADAMTS5, PALLD, SRSF5, GOLGA8A, NT5E, IQGAP2, CCND2, F5

Down-regulated or lower (247):
ABCC3, ACOT7, ADAM28, ADD3, ADGRF5, ADIRF, AHNAK2, AKR1C1, AKR1C2, AKR1C3, ANGPT2, APEX1, AQP3, ARHGAP29, ARNT2, AUTS2, AZGP1, B4GALT5, BBOX1, BCAR3, BCL11A, BIRC3, BTG1, BTG3, C1QA,
C1QB, CA2, CAST, CAV1, CAV2, CCNA2, CCNB1IP1, CCNB2, CD34, CD36, CD59, CDC42EP3, CDCA3, CDH6, CDKN2C, CDS1, CEACAM6, CELSR1, CETN2, CHGB, CHODL, CIT, CITED2, CLEC2B, CLIC4,
CLU, CNN3, CPB1, CPE, CRABP2, CRIP2, CRISP3, CSF1, CSNK2B, CTSC, CTSG, CXCL14, CYBRD1, CYP4B1, CYTL1, DAB2, DAXX, DDX3Y, DENND1B, DLC1, DNAJA1, DNAJC12, DYNLRB1, EAF2, EFEMP1,
EGLN3, EIF1AY, ELANE, ELL2, EML1, EMX2, ENG, ENPP2, EPAS1, EZR, F3, FABP4, FABP6, FCN3, FGFR3, FJX1, FLRT3, FOLR1, FOXC1, FRZB, FSCN1, FZD6, GALNT14, GAREM1, GATC,
GBA3, GDI2, GJA1, GNAI2, GPM6A, GPR37, GRB7, GUCY1A1, HBB, HLA-DPA1, HLA-DQB1, HOXB2, HPCAL1, HPRT1, HSPA8, ICAM1, ID1, IFT122, IFT57, IL6ST, IRF1, IRX5, ITGA6, KATNA1, KCNK5,
KCNS3, KDM5D, KIF20A, KIF5B, KIT, KITLG, LAPTM4B, LGALS3BP, LMAN1, LMO3, LOX, LPL, LYPD1, MALL, MAN2B1, MAP3K5, MAP7, MARCKS, MBOAT2, MCUR1, MDH1, ME1, MECOM, MEIS1, MGLL,
MLF1, MPZL2, MREG, MRPL12, MSLN, MUC16, MVP, MYOF, NEDD9, NELL2, NFATC3, NFKB2, NSG2, NUP205, OSER1, OSMR, PARP2, PCK1, PDZD2, PEG10, PELI1, PEX3, PHACTR2, PIK3CA, PLA2G4A,
PLEKHF2, PLK1, PLPP1, PODXL, POLD2, POLD4, PPOX, PPP2R3A, PRTN3, PSMA1, PSMD8, PTP4A1, RANBP9, RBMS1, REEP1, RET, RFTN1, RGCC, RNASE1, RNASEH2A, RNASET2, RNF167, RPA3, RPS4Y1, RPS5,
RTN1, RTN4, SCGB1A1, SELENOP, SEMA3A, SI, SLC12A7, SLC3A1, SLPI, SPAG16, SPC25, SPINK5, SRGN, SST, ST6GALNAC5, STAP1, STEAP3, STMN2, SYBU, TAF9B, TAGLN2, TCEA2, TFDP2, TGFBR2, THBD,
TMED9, TNFRSF11B, TNFRSF21, TPD52L1, TPPP3, TRAM1, TRH, TSPAN12, TSPAN13, TSPAN3, TWSG1, UCP2, UGCG, UGT2A3, VWF, WNT5A, WT1, YEATS4, YIPF6, YWHAQ, ZBTB35, ZW10
